Organism: Homo sapiens
Source: Enrichr library L1000 Kinase and GPCR Perturbations
Set type: genes differentially expressed after knockdown, knockout, mutation or overexpression of the named gene
Resource: https://clue.io/

Up-regulated or higher (300):
ACKR5, ACR, ACTG1, ACVR1, ADAMTSL3, ADIPOQ, AFF2, AGPAT2, AHI1, ANGEL1, ARGLU1, ARHGEF11, ARHGEF28, ARR3, ASCL3, ATG10, AVPR1B, BCKDHB, BCL10, BCL2L14, BRCC3, BTNL3, C10orf95, C1orf216, C22orf46P,
C8ORF60, CA14, CACNA1F, CAMK2G, CAMTA1, CASP10, CAV2, CCDC30, CCL2, CCN3, CCNP, CD101, CD247, CDK3, CDON, CELSR1, CFAP298, CHRNA2, CHTOP, CNDP2, CNR2, COBLL1, COL11A2, CPSF7, CRLF2,
CYP2U1, DAB1, DDX17, DEFB4A, DFFB, DGCR11, DLG5, DNAI1, DNAJA4, DNAJC16, DND1, DOCK5, DRD5, DRICH1, DRP2, EDN2, EFL1, EIF3A, EIF4A1, EIF4E2, ELP6, EML2, ERC1, ERCC1, ERCC4,
ERICH1, EXOSC5, EZH1, FAM86C1P, FAXDC2, FBXL18, FBXW10B, FGF12, FLRT1, FOXH1, FOXN3-AS2, FSTL4, FZD6, GFM1, GOLGA8A, GPR107, GPR15, GPR32, GPR45, GRIK2, GZMK, HCG4B, HECW1, HLA-DRB4, HLF,
HNRNPA0, HNRNPA2B1, HNRNPDL, HTR3B, HYMAI, IGLV3-19, IRS4, ITGAX, ITPA, KAT6B, KAT8, KATNIP, KCNAB3, KCNG1, KCNJ10, KCNJ5, KCNMA1, KDM6B, KIAA0509, KIF20B, KIR2DS2, KIR2DS5, KIR3DL3, KIR3DX1, KLF13,
KRT83, LAMA4, LAS1L, LDB1, LIG3, LOC100129648, LOC100130331, LOC100131510, LOC100131825, LOC100505870, LOC100507619, LONRF3, LOXL3, LPO, LRRC23, LUZP4, MAN1A2, MAPKBP1, MAS1, MC2R, MC5R, MED17, MED31, MIER2, MMP15,
MMP25, MPP3, MRPL52, MTHFD2, MTOR, MYC, MYOC, NAA35, NCBP3, NCKIPSD, NCSTN, NDUFAF7, NDUFS3, NEUROD4, NFE2L2, NFKBIB, NHERF4, NHLH1, NHLRC2, NKX3-1, NLE1, NMT1, NOL12, NOP16, NPFF,
NPY6RP, NR1H3, NR6A1, NUP214, ONECUT1, OPTN, OR12D2, OR12D3, OR6A2, PAPOLA, PARK7, PCBP3, PCDHB1, PCSK6, PDE1B, PDE1C, PDE7B, PEX11A, PGLYRP4, PHF2, PIGL, PILRB, PKN2, PKP4, PLAC4,
PLSCR2, PMCH, POLR3D, POU3F3, PPCDC, PPP3CB, PPP4R2, PRDM1, PRDM10, PRDM5, PRELP, PRKAG2, PRPF3, PSG1, PSG2, PTGES3, PTPRT, RACK1, RAD51B, RAD54L, RBKS, RHPN1-AS1, RNF122, RNF25, RNF7,
RPAIN, RPL13, RPL19, RPL7A, RPLP2, RPS17, RPS7, RPS8, RPUSD2, SAG, SCN10A, SDHAP1, SEMA7A, SETDB1, SGCD, SH2D3C, SH3TC2, SLC12A7, SLC19A4P, SLC22A2, SLC25A17, SLC25A28, SLC39A2, SLC66A3, SMCO4,
SNRPB2, SRGAP3, STK3, SUMO4, TAAR5, TAF1B, TAF2, TALDO1, TARS1, TAS2R14, TAS2R16, TASL, TBXT, TELO2, TEX13B, TGFBRAP1, TIAM2, TIMM23, TLX1, TMBIM1, TMEM156, TMEM212, TNK1, TRAIP, TRIM15,
TRIM33, TSHZ2, TSPY1, TTLL5, TUBB4A, TXLNG, TXNDC9, TYMP, UBE2D1, USE1, USP13, USP29, USP6, VCPIP1, WNT16, YIPF4, ZC3H7B, ZFAND6, ZFHX2, ZMIZ1, ZNF236, ZNF529, ZNF613, ZNF710, ZNF75D

Down-regulated or lower (300):
ACTR3B, ADAMTSL2, ADH6, AGBL2, AGGF1, AKIRIN2-AS1, ANKS1B, ANTXR1, ANXA6, AP1S2, APOF, AQP3, ARL1, ATAD2B, ATP5IF1, ATP6AP1, BAG4, BCHE, BDH2, BMP8B, C12orf43, C13ORF41, C8G, CABP2, CAMK4,
CAND1, CAT, CCL16, CCL27, CCR10, CD28, CD300C, CDH4, CDK4, CDKN2A, CDKN2B, CDS1, CERT1, CHD5, CHPF, CHST7, CLN5, CLOCK, CNIH3, CNKSR2, CNOT2, COG2, COX16, COX4I1, CPLX2,
CREB3L1, CRYAB, CRYGB, CSN3, CSNK1D, CSNK1G1, CTAGE1, CXCR5, CYP2A13, CYP2A7P1, DCK, DDX39A, DHX16, DNAJB1, DNAJC13, DNAJC8, DOCK2, DOT1L, DPF1, DPP6, DPY19L1P1, DRD4, DRG1, DTNA, DUS1L,
DYNC1I2, EIF2B5, EIF4EBP2, ELMO2, ELP3, ELP5, EPHB2, EPO, ERMAP, ERP44, ESRRB, ETV6, EXOSC2, EXTL1, F2RL1, FABP2, FAM131A, FAM168A, FBXL4, FDPS, FHL2, GALR2, GAPDH, GARS1, GIPR,
GIT2, GLRX3, GNAS, GPN2, GPR25, GRM1, H3C3, HAND2, HCN2, HEXA-AS1, HPX, HS3ST3B1, IGFBP5, IKZF4, IL18, IQCE, ISOC2, IST1, ITPKC, JAM2, KAZALD1, KCNA3, KCNC4, KDM5B, KIAA0087,
KLF5, KLK15, KRABD4, KRT31, KRT35, KRTAP5-9, LARS1, LARS2, LEMD3, LHX5, LINC00328, MAGI2, MAPK8IP1, MIOS, MMP11, MMP24, MNX1, MPL, MSRA, MTF1, MTG1, MYH15, MYO10, MYO5A, MYOG,
NCK2, NET1, NFYA, NMRK2, NOL10, NPHS1, NPR2, NPVF, NPY2R, NR1I2, NRSN2, NTM, NTN3, NYX, OCA2, OPA1, OPRM1, OR10C1, OTUD7B, P2RY10, P3H1, PACRG, PBLD, PBRM1, PCDHA10,
PCDHGA11, PDCD5, PEX10, PGAP6, PIERCE1, PIGC, PIK3CG, PITX2, PIWIL2, PKDREJ, PLAGL2, PLEKHB1, PLEKHH3, PLPPR2, PMEL, PNMA2, POU6F1, POU6F2, PPARD, PPID, PPIH, PPM1A, PPP1R12A, PPP1R26, PPP2CB,
PRDM16, PRDM4, PRKAA2, PSMA5, PTCD3, PTPN12, PTPRCAP, RAB9A, RABGAP1L, RALY, RBBP9, RBPJL, RCHY1, RFK, RGSL1, RHOC, RHOD, RLIG1, RNF10, RNF103, RPL10, RPS10, RPS13, RPS24, RUNX1,
SARAF, SFTPC, SHANK2, SIX5, SLC17A2, SLC22A5, SLC25A1, SLC25A23, SLC29A2, SLC2A4RG, SLC38A10, SLC49A3, SLC5A6, SLC61A1, SLC9A2, SLCO2B1, SLCO5A1, SMAD6, SMARCC2, SMPD1, SNPH, SNX6, SPHK2, SPRYD7, ST8SIA2,
STK4, STX12, STX3, SUGCT, SURF1, SYT17, TBX19, TBX2, TBX4, TGM2, THTPA, TIMM8A, TLR7, TLX2, TMCO1, TMEM238L, TMEM50A, TNR, TOP2A, TP53AIP1, TPH1, TPST1, TRAV8-3, TRIM62, TRIM9,
TRMT9B, TSR2, TTLL3, TUBB1, UBE2D3, UBE2I, UBE2L3, UCKL1, UEVLD, USP10, UTP18, VPS13B, VPS41, VRK3, VSX1, WDR25, WDR44, WDR59, WSB2, ZNF43, ZNF432, ZNF576, ZNF7, ZSCAN12, ZSCAN16

Set: KCNN4 knockdown 96h HT29
